Organism: Homo sapiens
Source: Enrichr library LINCS L1000 Chem Pert
Set type: genes differentially expressed after treatment with a drug or compound
Resource: https://clue.io/

Up-regulated or higher (208):
C14orf93, SPAG7, IFT122, CD3E, COX7C, CHMP1B, CPNE6, ACOX3, CALU, GHR, CEP85, ADAR, KRT10, CLEC4A, CASKIN2, THY1, ADAM17, ETV2, RBM6, BAP1, KCNA3, CYP1A2, RRAGA, NR3C1, TDRD3,
PRKCI, GTSE1, FSHB, PPP6R1, HDAC6, NAP1L1, ATP6V0E1, UGDH, COPS8, PROM1, DMPK, ARHGAP19, GPC4, CARD10, RELB, CIB2, NRF1, EPM2A, EP300, SFI1, PDGFRA, COPS7B, DICER1, ECH1, CYP39A1,
KAT2B, KAT8, IGF1R, H2BC8, RIPOR1, ANP32A, CSF2RA, ZWILCH, ITGB3, PPP2R5C, COPZ1, CHRD, CEP68, COQ8A, PPIL2, LIMCH1, EPS8, CLU, AVP, EMC8, RABL6, DHRS12, ABCC3, ATXN10, AGPAT3,
AURKA, ACO2, ABI2, CDKN2D, AASS, BIRC2, KDM4A, ASIC2, POU3F2, PPARG, CFH, HCG4B, CCDC144A, PMP22, ANXA11, CTSS, ADH5, HIC2, CRYGB, SNHG20, PPP2R5B, BABAM2, MIF, DDX31, ABCF3,
GTF2H3, AKR7A2, TRIM2, IKBKB, PATJ, OGFRL1, WASHC3, ARID4B, PTK2B, PEBP1, CRY2, PRR14, GRM1, ATXN2L, PTPN12, LHCGR, GRK6, ST3GAL6, IQGAP1, PNLIPRP2, PECR, BMP3, ADCYAP1, CHN2, NOTCH1,
CCL18, MIA2, SYNGR3, FNDC4, DPM2, ATP2A3, AP1S1, DDX52, GPC1, IKBKE, CLEC16A, BTF3P11, ABCC6, C2orf72, FBXO24, BAX, NEU2, EIF1AX, ULBP1, FOXF1, IMPG1, TTC23, LOC100499177, SNX6, HNRNPH2,
ADARB1, DNAH3, TCP11L1, ASMTL, PLS1, DKK3, AGRN, KAZN, ISG20L2, ATP6V1C1, CRYGC, CCNA2, ATP13A1, MRPL12, ABCF2, CRH, CXCR6, NOP14-AS1, CMAS, CAPRIN1, CA4, APPBP2, GHRHR, ELAVL4, EXOG,
ANK1, ALDH1A2, PTN, BTD, EDEM3, GNAI3, ARHGAP22, GALR2, NPBWR2, ATG12, CRISP1, AKR1C3, CLN8, AMZ2, ENSA, LEPR, CACTIN, SPACA9, PRR5, NR2F6, PMM2, PSORS1C2, CRYGA, COX5A, ATP6V0A1,
AK2, ICAM3, CPA2, TLR5, GJB5, DENR, PKP3, F7

Down-regulated or lower (144):
- ACOT13 (acyl-CoA thioesterase 13)
- ADAM3A (ADAM metallopeptidase domain 3A (pseudogene))
- ADAM5 (ADAM metallopeptidase domain 5 (pseudogene))
- ADGRE3 (adhesion G protein-coupled receptor E3)
- ALAD (aminolevulinate dehydratase)
- AMD1 (adenosylmethionine decarboxylase 1)
- AMH (anti-Mullerian hormone)
- ANKHD1 (ankyrin repeat and KH domain containing 1)
- ANXA2 (annexin A2)
- ANXA5 (annexin A5)
- APAF1 (apoptotic peptidase activating factor 1)
- ARHGAP35 (Rho GTPase activating protein 35)
- ARL1 (ARF like GTPase 1)
- ARL6IP4 (ARF like GTPase 6 interacting protein 4)
- ARMC8 (armadillo repeat containing 8)
- ARRB2 (arrestin beta 2)
- ARSB (arylsulfatase B)
- ASB1 (ankyrin repeat and SOCS box containing 1)
- ASGR1 (asialoglycoprotein receptor 1)
- ASMT (acetylserotonin O-methyltransferase)
- ASNS (asparagine synthetase (glutamine-hydrolyzing))
- ATG2B (autophagy related 2B)
- ATOX1 (antioxidant 1 copper chaperone)
- ATP2A3 (ATPase sarcoplasmic/endoplasmic reticulum Ca2+ transporting 3)
- ATP6V1D (ATPase H+ transporting V1 subunit D)
- BACH1 (BTB domain and CNC homolog 1)
- BAD (BCL2 associated agonist of cell death)
- BBS7 (Bardet-Biedl syndrome 7)
- BRD4 (bromodomain containing 4)
- C2CD2 (C2 calcium dependent domain containing 2)
- CABIN1 (calcineurin binding protein 1)
- CAPN2 (calpain 2)
- CCHCR1 (coiled-coil alpha-helical rod protein 1)
- CD47 (CD47 molecule)
- CDC42EP3 (CDC42 effector protein 3)
- CDH18 (cadherin 18)
- CDK10 (cyclin dependent kinase 10)
- CDKL5 (cyclin dependent kinase like 5)
- CEBPA (CCAAT enhancer binding protein alpha)
- CENPC (centromere protein C)
- CEP104 (centrosomal protein 104)
- CHD3 (chromodomain helicase DNA binding protein 3)
- CLCA1 (chloride channel accessory 1)
- CLPTM1 (CLPTM1 regulator of GABA type A receptor forward trafficking)
- CNOT4 (CCR4-NOT transcription complex subunit 4)
- COA1 (cytochrome c oxidase assembly factor 1)
- COBLL1 (cordon-bleu WH2 repeat protein like 1)
- COL5A1 (collagen type V alpha 1 chain)
- CROCC (ciliary rootlet coiled-coil, rootletin)
- CRYBB1 (crystallin beta B1)
- CYP19A1 (cytochrome P450 family 19 subfamily A member 1)
- DAXX (death domain associated protein)
- DCAKD (dephospho-CoA kinase domain containing)
- DDOST (dolichyl-diphosphooligosaccharide--protein glycosyltransferase non-catalytic subunit)
- DDX19A (DEAD-box helicase 19A)
- DEGS1 (delta 4-desaturase, sphingolipid 1)
- DENND3 (DENN domain containing 3)
- DNAJC4 (DnaJ heat shock protein family (Hsp40) member C4)
- DPP6 (dipeptidyl peptidase like 6)
- DSCC1 (DNA replication and sister chromatid cohesion 1)
- DSP (desmoplakin)
- DUSP4 (dual specificity phosphatase 4)
- EBAG9 (estrogen receptor binding site associated antigen 9)
- ECD (ecdysoneless cell cycle regulator)
- ECEL1 (endothelin converting enzyme like 1)
- EED (embryonic ectoderm development)
- EFCAB14 (EF-hand calcium binding domain 14)
- EIF2B1 (eukaryotic translation initiation factor 2B subunit alpha)
- ELF5 (E74 like ETS transcription factor 5)
- ELK4 (ETS transcription factor ELK4)
- ELMO1 (engulfment and cell motility 1)
- EML3 (EMAP like 3)
- F2R (coagulation factor II thrombin receptor)
- FBRS (fibrosin)
- FERMT2 (FERM domain containing kindlin 2)
- FGFR2 (fibroblast growth factor receptor 2)
- FKBP4 (FKBP prolyl isomerase 4)
- FOLH1 (folate hydrolase 1)
- FOXA2 (forkhead box A2)
- FTCD (formimidoyltransferase cyclodeaminase)
- GABRQ (gamma-aminobutyric acid type A receptor subunit theta)
- GFI1B (growth factor independent 1B transcriptional repressor)
- GLRX3 (glutaredoxin 3)
- GMIP (GEM interacting protein)
- GNAS (GNAS complex locus)
- GNPDA1 (glucosamine-6-phosphate deaminase 1)
- GPR161 (G protein-coupled receptor 161)
- GPX2 (glutathione peroxidase 2)
- GUCA2B (guanylate cyclase activator 2B)
- GUCY1A2 (guanylate cyclase 1 soluble subunit alpha 2)
- H2BC9 (H2B clustered histone 9)
- HFE (homeostatic iron regulator)
- HLA-DMA (major histocompatibility complex, class II, DM alpha)
- HLA-DRA (major histocompatibility complex, class II, DR alpha)
- HMGCS1 (3-hydroxy-3-methylglutaryl-CoA synthase 1)
- HNRNPC (heterogeneous nuclear ribonucleoprotein C)
- HROB (homologous recombination factor with OB-fold)
- IFNA2 (interferon alpha 2)
- JMJD6 (jumonji domain containing 6, arginine demethylase and lysine hydroxylase)
- KIF14 (kinesin family member 14)
- LAGE3 (L antigen family member 3)
- MNAT1 (MNAT1 component of CDK activating kinase)
- MOG (myelin oligodendrocyte glycoprotein)
- MYL9 (myosin light chain 9)
- NALF2 (NALCN channel auxiliary factor 2)
- NPAS2 (neuronal PAS domain protein 2)
- OXCT1 (3-oxoacid CoA-transferase 1)
- P2RY13 (purinergic receptor P2Y13)
- PCM1 (pericentriolar material 1)
- POLR1HASP (POLR1H antisense, pseudogene)
- PSME2 (proteasome activator subunit 2)
- RFX5 (regulatory factor X5)
- RPN1 (ribophorin I)
- RPS6 (ribosomal protein S6)
- SHB (SH2 domain containing adaptor protein B)
- SMNDC1 (survival motor neuron domain containing 1)
- STAT5B (signal transducer and activator of transcription 5B)
- TENT5A (terminal nucleotidyltransferase 5A)
- TFDP1 (transcription factor Dp-1)
- TGFBR2 (transforming growth factor beta receptor 2)
- THNSL1 (threonine synthase like 1)
- TIMM17B (translocase of inner mitochondrial membrane 17B)
- TNIP1 (TNFAIP3 interacting protein 1)
- TRAM2 (translocation associated membrane protein 2)
- TRAPPC6A (trafficking protein particle complex subunit 6A)
- TUBB6 (tubulin beta 6 class V)
- USP14 (ubiquitin specific peptidase 14)
- WDR83OS (WD repeat domain 83 opposite strand)
- XPO7 (exportin 7)
- ZC2HC1C (zinc finger C2HC-type containing 1C)
- ZNF783 (zinc finger protein 783)
- ZNF839 (zinc finger protein 839)
- ZNF84 (zinc finger protein 84)
- ZNF93 (zinc finger protein 93)
- ZNHIT1 (zinc finger HIT-type containing 1)
- ZNHIT2 (zinc finger HIT-type containing 2)
- ZNRF4 (zinc and ring finger 4)
- ZP2 (zona pellucida glycoprotein 2)
- ZPBP (zona pellucida binding protein)
- ZRSR2 (zinc finger CCCH-type, RNA binding motif and serine/arginine rich 2)
- ZSCAN12 (zinc finger and SCAN domain containing 12)
- ZSCAN16 (zinc finger and SCAN domain containing 16)
- ZYX (zyxin)
- ZZEF1 (zinc finger ZZ-type and EF-hand domain containing 1)

Gene list: CPC020 MCF7 24H-BRD-K53308430-10.0
